Gene set: CRCGN013_HEPG2_24H:F06
Species: Homo sapiens
Database: Harmonizome dataset Carcinogenome Chemical Perturbation Carcinogenicity Signatures
Description: ethyl alcohol 1.32 um perturbation at 24 h in HEPG2 (Carcinogenome)
Set type: small molecule perturbation
Association: gene-small molecule perturbation associations by differential expression of gene following small molecule perturbation
Measurement: gene expression by L1000 assay

Increased expression (15):
- P4HTM (prolyl 4-hydroxylase, transmembrane)
- HLA-DMA (major histocompatibility complex, class II, DM alpha)
- DYRK3 (dual specificity tyrosine phosphorylation regulated kinase 3)
- ABCC5 (ATP binding cassette subfamily C member 5)
- GNAI2 (G protein subunit alpha i2)
- WASF3 (WASP family member 3)
- NOSIP (nitric oxide synthase interacting protein)
- RRAGA (Ras related GTP binding A)
- NSMCE4A (NSE4A component of SMC5/6 complex)
- SH3D19 (SH3 domain containing 19)
- TECR (trans-2,3-enoyl-CoA reductase)
- CHEK2 (checkpoint kinase 2)
- SPRY2 (sprouty RTK signaling antagonist 2)
- TBP (TATA-box binding protein)
- POU5F1 (POU class 5 homeobox 1)

Decreased expression (30):
GNAS NT5DC2 CD320 ANKRD10 IARS2 COG4 ST6GALNAC2 DNM1L PKIG TXNDC9 HMG20B CDC20 SLC7A5 DUSP11 SUPV3L1 PCK2 GNA11 SNX11 EDDM3B PRKD3 ICAM3 ADAM7 CYTH3 MDM4 RIPPLY2-CYB5R4
PACS1 ELSPBP1 CRISP1 RASL10A EDDM3A
